# NPFFR2 knockdown 96h HCC515

Organism: Homo sapiens
Source: Enrichr library L1000 Kinase and GPCR Perturbations
Set type: genes differentially expressed after knockdown, knockout, mutation or overexpression of the named gene
Resource: https://clue.io/

Up-regulated or higher (300):
PVT1, OLAH, PDE6C, BPESC1, KIAA0408, HYDIN, PCDHGC3, THOC5, EPAS1, OR52A1, FLAD1, MRNIP, B9D1, SNRNP70, SPART, BTBD2, KCNJ14, HES2, ASIC1, ACTL7A, ZNF132, RAPGEFL1, MORC1, MRPL18, LINC00474,
MAL, MT4, KIF15, PNMA2, AP4E1, PKD2L2, MFAP3L, RIPOR2, SGCE, WARS2, HEMK1, MTNR1A, GAS8-AS1, PATZ1, PREPL, C22orf46P, SLC45A2, BRCC3, RPS14, RPL6, KERA, RAB9BP1, AFAP1, SDHAF3, INVS,
SPARCL1, TTTY15, GEMIN4, TUSC2, CCDC144A, SLC39A9, SNRPA, ELP6, ADIPOR2, TBC1D30, FGF14, SLC25A31, CEP135, HECW1, MAGEA8, TIMELESS, CTC1, SYNGR3, P2RX2, NOL6, CYSLTR2, TAS2R7, EPO, GAD2, MYEF2,
G6PC2, WRNIP1, KRT84, TMEM47, PRKRA, ME2, OR11A1, LDHAL6B, DDX18, IKZF1, TFCP2L1, OSBPL7, POLR1B, MRTO4, OCA2, KCNH6, LOC1720, SSTR2, ZNF471, CPEB3, DKFZP547G183, SYCE1L, HCRTR1, MAU2, FBXL18,
MTMR8, PIK3C3, SLC6A7, CTAGE1, ATXN8OS, LRRC3, GPR3, KRT35, KCNA1, MSH4, POLM, PREB, MCM3AP, GLO1, OGFOD1, OR7E24, DDX31, FAM13C, OR3A3, MRTFA, ZNF780B, CACTIN, MYH7B, PMS2P1, MS4A5,
FKBP4, DKFZP434A062, GPR21, MLL4, NEUROD4, SYT12, EYA1, ATPAF2, GUCY1A2, CFAP46, EVPL, RAVER2, HADH, AMELX, ZNF33B, ASF1B, LINC01963, OR7C2, NPHS2, SCIN, APEX1, SZT2, CDH8, CD180, H4C7,
MGC4859, CEACAM21, WDR55, C1orf216, KCNMB2, TAAR2, PSG11, CDY1, CCL17, STAMBPL1, LTF, MAPK4, RPL5, SLIT1, KSR1, SLC22A14, ADGRL1, ZC3H7A, H1-10, CDK2, FBXO4, SPAG6, ZNF287, NPAP1, IFNA17,
CSN2, MYH6, PACC1, GNRH1, ACSF2, ADRB2, CKB, OR12D2, RBFA, ZNF674, OGFOD2, PFKL, B3GALT2, DCLRE1B, FAS, LMAN1, OGN, GRIA1, MCF2L2, ADCK2, PRKD3, EPB41L4A, TUBGCP5, ACE, AKT2,
MOGAT2, GRM8, RSPH6A, APAF1, ALK, DNAAF1, THNSL2, CXXC1, CREBZF, DPP6, NXF3, GSTCD, UNC5C, COBL, USP27X, ZFP69B, MIP, TUBBP5, ATG12, APOOL, ANXA2, GAGE1, SYK, IFNA7, AP1S2,
TUB, QPCTL, PURG, OR7A5, GMPPB, SPACA1, CLN6, LYPD3, BRD8, KDM4C, LONRF3, EPHA7, FLJ21369, AVPR1B, TOP3A, TRPC5, COL8A1, FSCN3, USP16, CCDC33, OR2J2, C3orf36, PDE6B, CACNA1E, KCNJ2,
OR3A2, FBXO40, SCNN1G, CCL22, LINC00837, LIG3, SERPINB10, TIMM10B, TRIM48, CSPG5, CCDC87, ABCC9, PVRIG, ITPA, DSTYK, TDP2, ELAVL1, IDI2-AS1, HUWE1, GPR25, MAP2K5, ERC1, IL18R1, FARSA, PLCH1,
VAV3, RPAP1, MMP27, RANBP17, SLC66A3, CYLC1, GP5, TRPV5, ID2, KCNAB3, NEU3, CHRNA10, ERCC4, MGAT1, CHAF1A, NPY6RP, DND1, GJB4, TIMM17A, MYH15, TBL3, PTP4A3, CEP131, DAXX, RPS2

Down-regulated or lower (300):
GFI1, UGGT1, PPP4R3B, CLEC2D, ACTR5, TRPA1, CCDC69, SPRY4, SCG2, CYP2A13, LRRC8E, MAG, OXT, SAFB2, NR2F6, HLA-C, C10orf88, TRPM6, SLC49A3, ADAMTSL2, VIM, ABRAXAS2, SMG8, PCDHA10, CEP104,
NR0B1, COL3A1, LOC100130741, NUP160, PDCD5, ETAA1, TCL1A, SNTB2, CACNA1A, FAM131A, LIG4, EDA2R, CHST12, FOXN1, MTO1, PSME1, ZNF322P1, VWA7, CLEC4M, QTRT1, PCMT1, ADAP1, SMPD1, CAPZA2, ARMCX4,
BRS3, ZNF37BP, KCNK7, CYP3A43, PINK1, SMC5, PTGER1, ACOT11, SYT5, PLLP, ADGRF1, NCAPD3, SPI1, CD160, IGFBP2, VPS37C, BAG6, NOP14-AS1, GZMH, DUX1, ISCA1, HIF1AN, PDX1, PARG, DRD4,
LOC399904, RERE, GRM4, CKAP5, GCGR, GRIK5, YJU2B, ZHX3, YWHAZ, FUBP3, SH3BGR, KRT19P2, RPP30, DKKL1, DCUN1D2, INTS8, CACNA1I, ATRN, NOP14, MATN4, PRX, SLC38A12, HNRNPUL2, SFRP4, MAP1LC3C,
TRAC, ETV7, HTT, PLXNB1, FANCE, DUSP9, CYP2C19, CARD10, SNIP1, ABO, CRYBA4, STK11, ZMIZ2, PSMA1, CDKN2D, GFOD3P, ATXN7L1, MAP6D1, LRRC41, VRTN, KCNG2, RHBG, TRO, CRYGC, PIK3R4,
KLRD1, ARL4D, LYRM9, TM2D3, ATG2A, ELAVL3, KLHL20, PIGC, ZNF639, FUT5, LMF1, PRUNE1, SH3BGRL3, NAA16, GTF2E2, FXR2, MAGEC2, NUP85, ERCC5, RPS10, DMP1, MGAT3, CHPF2, CASP4, RAP2B,
KIAA0232, SERPINI2, STAG1, RPL27, B3GNT4, CUTC, MACF1, COL1A1, MAP7D1, ULK1, OCLN, EYA2, NKX2-8, IQCC, PHF20L1, SCT, LMX1B, MEP1B, ZZEF1, BCL2, DERL2, DTNB, GDF15, CFAP410, POU2F2,
SLC38A7, HGC6.3, DCAKD, RNH1, ARL3, HPCA, TOLLIP, H2AC17, ASIC3, PLEKHH3, ZNF358, GCNT2, RAB5IF, LTA4H, USP19, ENOPH1, NDUFV2, TBK1, UBE2I, SAA3P, OPRL1, PSMD2, LOC100129648, VAMP4, GLA,
NTSR1, ITGA2, ANKRD1, LIM2, RPLP1, HMG20A, GMEB1, KRT3, BEAN1, CD44, CTPS2, ZNF76, SLC35F5, ICMT, ATP7B, PLEKHB2, RRAGC, AP1AR, TCL6, MSL3, BEGAIN, FIP1L1, OSBP, KRTAP5-9, FAM182A,
EXTL3, HERC2, CASP10, DUSP8, NAA35, MLXIPL, TRMO, CCNL2, CLUL1, RMND5A, MRPS28, LOC100287483, RPL23A, KIDINS220, SLC25A42, NEU2, CES1P1, PCTP, DIAPH1, FGF7, CDH15, MAGI1, ST20, ZNF225, PPCS,
SAR1A, KLRC4, TSSC4, OFD1, SIGLEC5, EEF1AKMT2, KCNQ1DN, FUZ, WWC3, RPL41, DPP3, POLB, PTGDR, ECE2, PBX2, KCNK10, DLX4, ZBTB43, NCBP3, GPR75, LOC729799, PEX3, GBP1, LINC03124, TPTE,
PCDHB3, RAB4A, MICAL2, RPS4X, TMBIM4, TRMU, KRT8P12, ATF6B, FSHB, TNFSF11, ATP6V0E1, COLQ, TAP2, IL3, SEMA4A, KIF26B, ZP2, ZFP37, MICALL1, STEEP1, ANXA7, LOC80054, NDUFB4, TRPC7, ELK4
